Organism: Homo sapiens
Source: Harmonizome dataset CM4AI KOLF21J CRISPRi Gene Perturbation Atlas
Set type: gene perturbation
Association: gene-gene perturbation associations by differential expression of gene A following perturbation of gene B
Measurement: gene expression by RNA-seq

Increased expression (625):
GALNT10, STX18, SNX12, ZNF587B, EXOSC1, AP1M2, PDE9A, MCTS1, RAB3C, RHOT1, NOX4, GRM8, UBA5, LYN, NR5A2, VAV3, ULK1, QPCTL, DEDD, HK2, STOX2, METTL1, ITPK1, TMEM9, CNTRL,
SLC9A7, FAM114A1, TRMT1, NDUFAF2, DDX10, TUBB6, EYS, HAUS3, KCTD5, POLN, TRAPPC2L, HEXB, SYT12, FIBP, GRM3, GTPBP6, MTCL1, TRUB2, RMI2, GSTZ1, PARP8, BRD2, H2BC9, NUP160, CCNYL1,
ALPK3, FTSJ3, RND2, DNAJC3, INTS4, CFAP73, NEK7, HNRNPA1L3, EIF2A, ARMH3, ZNF438, RPGR, RAB43, IFI27L1, VIRMA, CDIP1, POLE4, ATP5MF, SGO1, PCBD1, SLC6A9, DIXDC1, FUCA2, RNF212, FDX1,
TMEM216, SS18, EDEM1, HPCAL1, ARFGAP2, EHD1, MADD, EIF2AK3, PDZD7, CASP7, CASP2, P3H4, IL11RA, VIPAS39, CEP63, HAVCR2, NAA60, AGTRAP, PLAUR, THAP4, HOMER2, TRIM17, RIT1, IFNAR1, MIMS1,
IRAK4, RPAP3, CXXC5, INHBE, DDX41, TCEAL3, GNG10, SEC24B, RUVBL2, STX3, GNPTG, PLK2, PLK4, GPR75-ASB3, DPPA5, TRIM41, MTHFR, HMGN5, TTLL4, TCFL5, SLC35B1, LEMD2, ITGB1BP1, ITGB1BP2, PBX4,
PBX2, DNAJA2, MRPL22, MYO1C, PGBD2, LGALS8, IL6ST, LIMD2, ARMC3, PTK7, DNAJB11, C14orf39, PKN1, CAD, ASPN, MED11, ESRRA, RPP38, MRM1, HP1BP3, NOL8, VEZF1, NUDT4, EPHX2, PEX13,
FASTKD4, CAT, UNC45A, SLC5A12, USP13, LEFTY2, CEP97, ALCAM, FOXB1, TUB, KIF20B, ZNF550, SENP3, DNTTIP1, CA2, OTUD6B, FMN1, RNF44, UBE2QL1, GTF2B, MIPEP, GTF2IRD2, AKNA, CCDC134, MALRD1,
STMN2, RBL2, SEMA4B, PDS5B, KCNQ5, C6orf141, PTPDC1, CLDN12, ANO7, VASN, TBC1D2, NOB1, PAFAH2, FAM228B, ST6GALNAC6, KDM4B, VWA5A, SERPING1, LY6E, TSPAN6, ZNF443, XKR5, RAB3B, CEP85, MAN2C1,
TUBGCP4, TMEM267, BLTP2, SKIC3, GATD3, SHISAL1, NALF1, BICDL1, PTGR3, TAFA4, TAFA1, SHOC1, CLTRN, H3C6, NICOL1, MARCHF8, GARRE1, NCKIPSD, YIPF5, PI4KA, MYO5C, ZNF70, BTBD8, FAM241A, NARS1,
RO60, ADA2, VPS26C, NKAPD1, REXO5, CRAMP1, IL6ST-DT, AIMP2, AKAP7, PTPRE, REXO1, POFUT4, CLDN4, RUNDC1, GIN1, RAB15, ISOC1, ZSWIM8, CTH, KCNG1, CHPF2, ARHGAP9, MRPL9, TMEM91, TMEM92,
CETN3, DNAJC2, GZF1, NCSTN, CDC16, NDUFS7, PTER, E2F8, LIPA, ARFGAP1, USP4, GSPT2, NAMPT, PTGFRN, ZIC5, ZNF639, DNMBP, GSTK1, SH2B1, PPM1F, PPM1A, STARD8, FAM131C, TMEM117, SLC35A5,
ASIC2, BEST4, METTL3, TIMM23B, GYG1, SPDYA, SLC12A9, MEX3D, SNAP47, SCYL2, PRKCH, CCDC97, ZNF573, TOP3A, NSF, ANLN, IL27RA, CCNT1, DUS2, CNOT8, RASAL1, MBIP, DDHD2, ISY1, POLR3B,
TMEM209, IL20RA, TMEM64, ZSCAN18, ENOX2, AMOTL2, RAB22A, PCP4, ZNF782, ZNF789, NR2C2AP, BUD13, RINT1, ST6GAL2, TNFRSF10A, LOC728743, TRIM52, ERCC2, PGK1, RPP25L, TMEM50B, TMED7, SPATA2, PTRH1, CD99L2,
SLC47A2, PALM, KIF21B, C8orf58, CCSAP, EVC2, SKAP2, MRPS22, MEMO1, HS3ST2, HHIP, ABHD17A, B4GALT1, LMF2, PPP2R1B, HMOX1, MORC3, PHC2, PCYOX1L, HEATR5A, EFCAB6, C2orf15, TRAPPC12, CERS1, ACSF3,
ANKAR, GRINA, RFX5, CLIC2, TM2D3, FLVCR2, ERCC3, LRRN2, B3GAT2, GPHRA, PLOD3, NMI, DPH2, FLRT2, CD247, RILPL1, CAB39, CKMT1B, ZNF493, TMEM185A, NID2, CTSZ, NAT9, ZDHHC3, CHMP7,
GGA2, PSMB7, TMEM160, FOXN2, TAP2, MACROD1, FKBP15, ALOX12B, ADAM17, PLTP, CDC42EP4, PCDHAC2, USP18, AGAP6, INF2, MRPL18, RMDN1, ZCCHC14, CHKB, CPVL, SEC14L1, IL15, MROH7, PKIG, CARS2,
MAPK3, ZC3HC1, TEX15, GLTP, DOCK9, SCO1, NT5DC2, LLPH, ATF6B, ZC3H12A, USP36, RCE1, DAAM1, FANK1, YBEY, TRAPPC3, TRAPPC5, SPATA45, DHRS7B, NAT14, TMEM80, KIF18A, ACAD9, SETD1B, GRIK2,
GRIK4, PPP1R3B, VPS37B, GEMIN4, GSTO2, GRWD1, ANK2, SLC8A1, CACNA2D2, ZNF646, TICAM2, EXOC5, ORMDL2, SYNRG, BLOC1S5, TXNDC17, ST8SIA6, METTL14, KCTD2, PXN, GNB5, USPL1, SLCO6A1, PXK, METTL13,
KCTD3, MYNN, BAMBI, IDH3B, PPP6R2, C1orf35, FARSB, UEVLD, ATAD3B, DCAF12, TSHR, PCF11, RBSN, PLOD1, STK36, TSNARE1, NEURL1B, FUT9, MT1X, AMPD2, LIN54, INCENP, ANKRD36, ARL14EP, BOD1L1,
DNAJC25, HBEGF, SPINT1, SGK2, PICK1, TYRO3, ETS1, POPDC3, XYLT2, KIF26B, URGCP, DNHD1, MKS1, VLDLR, ARSK, MTHFD2L, ACKR3, MED23, H4C3, PTPRN2, TEX10, HIF1A, GPC4, TMEFF1, METAP2,
GNG5, PSMB1, GADD45A, FAM91A1, MAPKAPK5, RGMB, CPSF4, MAP3K9, ZMYM5, GFM1, TCAIM, TBC1D31, SCNN1A, UBE4B, ALG2, FCHSD1, PGGT1B, MCPH1, ARHGEF26, DERL1, FBN2, IBTK, TDG, GOLIM4, OIP5,
POFUT3, EHMT2, WDR18, SINHCAF, MARVELD3, AFF3, NFASC, EXOC2, SPTAN1, EMC1, SAMD3, CRYBG1, KDM1B, COQ2, FAM234B, TIMM8A, STAM, JTB, IFT25, ATP6V0C, TMEM98, LRRC37B, KCNJ3, ZMIZ2, MLST8,
TMEM237, RC3H1, ZIC3, SC5D, HIPK2, TRAM1, DNAH14, OXNAD1, KEAP1, ZBTB6, RBM10, DLG5, ASF1A, XPNPEP1, NBEA, RPA2, KIAA1549, OSGIN2, DOT1L, NSUN5, MGRN1, MRPS11, PSMD9, IFT54, LETM1,
CREG1, TMBIM1, STK4, PREB, G6PD, ARMC10, IFT57, UBE2J2, DHCR7, TSLIG2, ZNF613, FNIP1, PRAG1, PIN4, ZNF451, C6orf132, KNOP1, EIF4G3, FNDC3B, CCT2, EWSR1, VRK2, CPSF6, COMMD10, LRP6,
MRPL34, FAM120B, LYAR, COPS4, ZNF397, FBXL2, H2BC11, GCLC, AKIRIN2, MRPS12, C2orf68, ZNF341, THRB, ZNF44, MRPS18B, CNP, TUBD1, ERMP1, ZNF793, RFXANK, POMGNT1, RIGI, SVIL, OTULIN, DPY19L4

Decreased expression (153):
ANKFY1, LCLAT1, CCNH, MCM7, WNK1, FBXW7, SRSF5, PRPSAP2, PIGT, PDCD5, KCTD1, CDC27, AGPAT4, AGBL5, TK1, ZCCHC2, PDCD11, GPALPP1, BCAS3, ZNF90, DTL, SLCO3A1, USP37, SLC24A2, EIF3D,
UPF3A, MANBA, ZNF320, MKI67, MED25, DTNA, TTC9, PPWD1, CEP57, ZNF235, MAP2K4, PBDC1, MCMBP, LASP1, SEC23B, POLR1B, MAF1, SNX9, ZNF202, SFMBT1, CHAC2, AP3M2, ZDHHC20, VTI1B, FADD,
H2AJ, TOX3, PCCB, PLD3, AIMP1, FANCC, PPP6C, ZFHX4, ELOVL7, NUP188, CDC34, PPT1, SPG21, QARS1, ZDHHC21, ALKBH5, TM9SF2, MPLKIP, RSPRY1, SALL4, LSM14B, ACP1, UBLCP1, CDK6, DAZL,
SLAIN1, HM13, THOP1, SAP130, SLC29A1, CHRAC1, PRR12, HEATR5B, HPS4, PRKAG2, GOLM1, TOR1AIP2, ADI1, RNF24, ETFA, WDR3, CHD8, EEA1, PATL1, THYN1, LRRC9, OTUB1, CNOT9, PPP1CA, GPM6B,
ETF1, QKI, BRI3, ZFP90, DNAJC21, ZSWIM7, PTPRT, GNGT1, ITGA6, SPPL2A, ZNF43, FUBP3, CDC42BPA, CSTB, SPOCK3, CENPH, ZNF146, ARL3, GPR63, SHQ1, RIMKLB, KCNQ3, ISCU, NTAQ1, SEPTIN6,
PTGES2, FAR1, BLOC1S2, CDC123, EFR3A, GALM, EXO1, TOM1L1, TFDP1, DNM1L, TULP4, INTU, SLC25A17, UBE2Q2, CGGBP1, TNKS, THUMPD1, BUB1, CRTAP, IFITM2, RRM2, CACUL1, MICU1, ECH1, ZNF675,
PKM, MAPRE1, PRRC2C

Gene set: UTP11
UTP11 small subunit processome component (NCBI Entrez Gene Database, 51118)
